Gene list: Genes Up-Regulated In Chat-expressing Interneurons Of zQ175DN Vs WT PMID32681824
Species: Mus musculus
Database: Enrichr library HDSigDB Mouse 2021
Study: PMID:32681824
Set type: gene signatures collected for Huntington's disease research
Resource: https://www.hdinhd.org/

Genes (553):
Abca3, Abca7, Abl1, Ablim1, Abr, Abtb2, Acap2, Acin1, Acly, Acot7, Adam22, Adarb1, Adarb2, Aftph, Agbl4, Agpat4, Ahdc1, Ankfy1, Ankrd11, Ankrd24, Ankrd6, Ap1b1, Ap3b2, Ap3s2, Apbb2,
Aplp2, Arfgap3, Arfgef2, Arhgap10, Arhgap12, Arhgap23, Arhgap39, Arhgef40, Arhgef7, Arhgef9, Arid4a, Arl6ip5, Arnt2, Asic2, Astn1, Astn2, Asxl2, Atf6, Atg13, Atp1a3, Atp1b3, Atp2b2, Atp2b4, Atp6v0a1, Atp8a1,
Atp8a2, Atp9a, Atpaf1, Atrx, Bcl7c, Bicdl1, Bicra, Brd4, Brinp1, Brsk1, Bscl2, Bsn, Btbd9, Cab39l, Cacna1c, Cacna1e, Cacng3, Camk2a, Camta1, Carm1, Carmil1, Cask, Ccdc12, Ccdc57, Ccdc59,
Ccdc66, Ccdc85a, Ccdc92b, Ccl25, Cdc42bpa, Cdc42se2, Cdh12, Cdh13, Cdh8, Cdip1, Cdk12, Cdyl2, Celf4, Cep112, Cep120, Cep164, Cert1, Chd8, Chic1, Chka, Chn2, Ckb, Clec16a, Cnksr2, Cop1,
Copa, Copz1, Coq3, Coro1c, Cplx2, Cpne8, Cryl1, Csmd2, Ctdspl, Ctif, Ctps2, Cul4a, Cwf19l2, Cyp7b1, Cyria, Dcaf5, Dcc, Ddx55, Dennd1a, Dgkh, Dhx30, Dis3l2, Dlc1, Dlg1, Dlgap2,
Dlgap3, Dnajb12, Dnajc11, Dnajc13, Dnajc15, Dnajc6, Dnajc8, Dnmt3a, Dock11, Dock4, Drg1, Dscam, Dtx1, Dvl1, Dym, Dync1i2, Dync2h1, Echdc1, Ehmt2, Eif2ak4, Eif5, Elapor1, Ell, Elmo1, Emc10,
Eno1b, Enox2, Epb41l1, Ephb2, Epn2, Eps15l1, Eri3, Erich3, Etfa, Fam168a, Fam171b, Fam184a, Fam193a, Farsb, Fbxl17, Fbxo21, Fchsd2, Fez1, Fgf1, Fgf14, Fgfr2, Fmn1, Fntb, Frmd5, Fry,
Gabbr1, Gabra3, Gabrg3, Gad2, Galns, Galnt16, Galnt17, Gan, Garnl3, Gbf1, Gdap2, Ggnbp2, Ghr, Git2, Gk5, Gle1, Glyr1, Gpatch1, Gpatch2, Gphn, Gramd4, Gria1, Gria2, Grin1, Grip1,
Grm1, Grm7, Gykl1, Hdac1, Hdac8, Hectd4, Hexa, Hint1, Hpcal1, Hs6st2, Hs6st3, Hsd17b4, Hsp90ab1, Ica1l, Ift54, Igf1r, Ik, Il1rapl1, Il1rapl2, Immt, Inpp5a, Iqgap1, Iqsec1, Itsn1, Jak2,
Jakmip1, Kalrn, Kansl3, Kcnma1, Kcnq3, Kctd16, Kdm2a, Kdm5c, Kdm6a, Kidins220, Kif13a, Kif21b, Klhdc10, Klhl29, Klhl32, Klhl8, Kmt5a, Kmt5b, Ksr2, L1cam, Lars2, Ldah, Lin52, Lingo2, Lmbr1l,
Lrfn1, Lrp1, Lrp11, Lrrc1, Lrrc20, Lrrc24, Lrrc4b, Lrrc7, Lrrtm4, Lyst, Maml3, Man2c1, Map2k6, Map4, Map4k5, Mapk10, Mapre2, Mapt, Mblac2, Mbnl2, Mbp, Mcf2l, Mctp1, Me2, Megf11,
Mettl8, Mfap3, Mgat3, Mgat5b, Micu3, Mllt1, Morf4l1, Mphosph8, Mprip, Mroh1, Mrps18a, mt-Atp6, mt-Co1, mt-Co2, mt-Co3, mt-Nd1, mt-Nd2, Mtcl2, Mtor, Mtus2, Myh10, Myo1c, Myt1l, Nacc2, Naxd,
Ncmap, Ncoa2, Ncoa5, Ndufaf2, Negr1, Neo1, Nfat5, Nim1k, Nin, Nisch, Nkain2, Nlgn1, Nlgn3, Nol4l, Nova2, Nploc4, Nrg1, Nrg2, Nrxn2, Nsd1, Nsmce2, Ntm, Ntng1, Ntrk3, Nucks1,
Nxn, Nyap1, Odf2, Olfm2, Oprd1, Oprm1, Orc2, Osbp, Oxct1, P4htm, Pacrg, Pacsin1, Papolg, Parva, Pbx1, Pbx3, Pcdh15, Pcdh9, Pcsk2, Pde1c, Pde9a, Peak1, Pgr, Phactr1, Phactr3,
Pi4ka, Pitpnm3, Plcb1, Plcb4, Plcg1, Plcl1, Pld5, Plekhm2, Plppr2, Polk, Polr2a, Polr3c, Pou2f2, Pou6f1, Ppfia1, Ppm1e, Ppp1cc, Ppp1r11, Ppp1r12b, Ppp2r2a, Ppp2r2b, Ppp2r2c, Ppp2r5e, Prdm2, Prima1,
Prkag1, Prkcg, Prkcz, Prkdc, Prpsap2, Prrc1, Psmc1, Pten, Ptpn4, Ptpra, Ptprd, Ptprm, Ptprn2, Ptprt, Pura, Rab30, Rab3b, Rab3gap2, Rab40c, Rabgap1l, Rabgef1, Rabl6, Radil, Rapgef1, Rapgef6,
Rasgef1b, Rasgrf1, Rbfox1, Rbfox3, Rcan1, Rdx, Reck, Rere, Rgs6, Rgs7, Ripor2, Rnf14, Rnf150, Rnft2, Rora, Rph3a, Rrp1, Rtl4, Rtn3, Ryk, Scaf11, Scaper, Scarb2, Scfd2, Scg5,
Sclt1, Scn1a, Scn8a, Scn9a, Sdcbp, Secisbp2, Selenoo, Serac1, Serinc5, Sesn3, Setd4, Setd7, Setx, Sez6, Sez6l, Sfmbt2, Sfswap, Sgk3, Sh3gl1, Sh3rf3, Simc1, Slc11a2, Slc1a2, Slc35a1, Slc35d1,
Slc44a1, Slc5a7, Slc6a15, Slc8a3, Smarcal1, Smarcb1, Smarcd3, Smg6, Snph, Snrpn, Sobp, Sort1, Spock2, Sptan1, Srgap3, St6gal2, St6galnac3, Stox2, Strn4, Sugp2, Syn2, Syn3, Syt7, Taf1, Taf1b,
Taf3, Tanc1, Tango6, Tapt1, Tbc1d22a, Tenm4, Tet3, Tex2, Tfdp2, Thra, Thsd7a, Tjp1, Tmem130, Tmem132e, Tmem63b, Tnfrsf21, Tnrc18, Tnrc6c, Tom1l2, Tomm40, Tpi1, Trpc4ap, Trpc5, Trrap, Tsc22d1,
Tsen2, Tsg101, Ttc28, Ttc7b, Tulp3, Ubac2, Ube2d3, Ube2g1, Ubqln1, Ubxn4, Ubxn8, Ulk2, Unc79, Usp16, Usp29, Usp33, Usp34, Usp36, Usp46, Usp9x, Ust, Vamp4, Vmp1, Vps13d, Vps8,
Vstm5, Vti1a, Vwc2l, Wasf2, Wbp2, Wdfy3, Wdr20, Wdr36, Wdr45b, Wiz, Wnk2, Wscd2, Wwc1, Wwox, Xkr4, Xpo6, Xylt1, Zbtb7c, Zc3h7b, Zdhhc21, Zfp64, Zgpat, Zmat1, Zmat4, Zmiz1,
Zmynd8, Znrf1, Znrf3
